# Uxt Ko Primary Sertoli GSE155412 1

Organism: Mus musculus
Source: Enrichr library RNAseq Automatic GEO Signatures Mouse
Set type: genes differentially expressed between conditions of a GEO RNA-seq study

Up-regulated or higher (250):
Wdr12, Esd, Gtf3c4, Spp1, Slc25a38, Cct4, Washc2, Wdr75, Myc, Nol3, Nfkb2, Rrp9, Slc38a6, Ngdn, Mybbp1a, Sephs2, Ank, Itpripl2, Rab21, Smyd5, Mrps18b, Grwd1, Gabarapl1, Smg5, Atad3a, Fbl,
Egfr, Cpeb1, Gemin5, Slit2, Trmt1, Cacybp, Inhba, Noc2l, Hcfc1, Foxs1, Prl2c3, Phlda3, Psmb3, Ddx21, 5031439G07Rik, Serpinb6a, Gar1, Pcdh7, Rpf1, Abl2, Ccdc137, Etv4, Nop58, Mindy1, Rrp12,
Adra2a, Twnk, Gla, Bysl, Txn2, Pom121, Nolc1, Trim28, Impdh2, Pus7, Fubp1, Slc12a8, Hipk1, Cspg4, Nop16, Ebna1bp2, Phc1, Eif4b, Dohh, Sf3b3, Rbm19, Tmem120a, Megf10, Kti12, Kat7,
Mmd, Gpatch4, Afg2a, Hspd1, Egr2, Akt1s1, Mknk2, Trmt61a, Zfp35, Ttc27, Mfsd11, Ephx2, Ddx18, Sqstm1, Lrpprc, Naa25, Ybx3, Nectin3, Cnppd1, C1qbp, Gss, Zbtb40, Pdxk, Vsig8, Pus1,
Chordc1, Dmac2, Notch2, Dnajb1, Rcc2, Nifk, Dnaja1, Eif3g, Mettl13, Txn1, Nob1, Nop2, Hdgf, Apex1, Psmc5, Mtap, Prmt6, Nup153, Pogk, Nol9, Denr, Zfas1, Slc7a2, Psmd4, Prpf19,
Smcr8, Gtpbp4, Fosb, Trim37, Prmt5, Fam89b, Hsph1, Pdcd2, Prkg2, Hnrnph2, Whrn, Nipal1, Adrm1, Cdc5l, Ccdc86, Tob2, Tma16, Ppid, Hck, L3mbtl3, Gadd45a, Mamld1, Hgs, Sf3a2, Zpr1,
Hmga2, Vps13c, Smox, Smarcc1, Nup214, B4galt5, Heatr1, Usp10, Clpp, Tbx3, Rsbn1, Wdr77, Impact, Abhd2, Nme1, Wdr81, Atic, Epdr1, Wdr18, Utp4, Zfp398, Mgll, Cops5, Pwp2, Fdx1,
Txnl4a, Hspa1b, Utp20, Cct5, Pgd, Akr1c18, Uap1l1, Sox4, Polr1b, Hspe1, Trmt6, Gtse1, Dkc1, Tprkb, Psmc2, Cct3, Bzw1, Rrp8, Ubqln4, Cct7, Pycr3, Pard3, Dok1, Rassf1, Zfp622,
Slc7a8, Epb41l1, Pabpc4, Snu13, Igsf3, RP23-220F20.2, Nop53, Unc5a, Rrp7a, Psmd3, Urm1, Osgin1, Sf3b4, Tle1, Ern1, Commd9, Dnaja4, Ncs1, Tbrg4, Med22, Pa2g4, Cd1d1, Abcb1a, Polr1a, Hsp90ab1,
Pafah2, Slc36a1, Eif3d, Cpt1a, 2310011J03Rik, Gsto1, Pomp, Zfp593, Ptcd1, Hspa4l, Pdcd11, Prdx6, Armcx6, Umps, Pop1, Ppp5c, Zfp655, Pcdh19, Grem1, Gclm, Rcc1l, Soat1, Cad, Atmin

Down-regulated or lower (250):
Bex3, Naxd, Ifi47, Ctsl, Ier3, Herc6, Gbp5, Arap2, Pag1, Creld1, Cul4b, Edn1, Pla2g7, Gsdmd, Gdf15, Stra6, Cd93, Serpina3n, Cldn4, Itga7, Samd9l, Tmem37, Hcfc1r1, Nceh1, Itgam,
Plekha7, Vwf, Wt1, Sil1, Zbtb18, Lsr, Anln, Ccdc80, Nxf3, Ildr2, C1qb, Ube2h, Cgn, Atp1b2, Gpihbp1, Zdhhc2, Dhrs3, Folr1, Tmem64, Isyna1, Slc13a5, Tinagl1, Gatm, Gprasp2, Tnfaip2,
Sh3tc2, Cxcr4, Fstl3, Dennd2b, Lcn2, Selenbp1, Plcb4, Dclk3, Scel, Cdr2l, Plekhh2, Ttyh1, Sorbs2, Htra1, Cerk, Thbs1, Ogn, Ccn1, F3, Mcam, Gpt2, Sema3c, Nxnl2, C1qc, Stim1,
Rasl11b, Aqp5, Lamc2, Cd36, Misp3, Ms4a4d, Ccl20, H2-K1, Afap1l2, Gvin1, Aplp1, Garnl3, Ppt1, Camk1, Tspan15, Atp1b1, Pdgfd, C1s1, Napepld, Gm2a, Cybb, Akap5, Srrm4, Robo4, Stc1,
Angpt4, Tgtp2, H2-Q7, Lcp1, Ms4a7, Sema6c, Trp53i11, Cadm1, Palm3, Sema3d, Gal, Slc26a7, Pik3ip1, Ctnnal1, Ccdc160, Plekhb1, Oplah, Lgals9, Lpl, Trf, Adm, Pdgfb, Prnp, Acy3, Pf4,
Prelp, C1rl, Smim1, Rtn1, Pard6b, Pla1a, Spint2, Ntn4, Cxadr, Fam78a, St3gal2, Mkrn1, Kcna5, Lyz2, Sh3d19, Lpar2, Fos, Arhgap18, F11r, Ldhb, C1qa, Sort1, Susd2, Pmp22, Gbp2,
Parm1, Gtpbp2, Igtp, Basp1, Plxnd1, Slc44a2, Adamts5, Zdhhc20, Oas1g, Sdc4, Scin, Col8a1, Gpc4, Efemp1, Cyb5a, Rasl11a, Sema7a, Csdc2, St6gal1, Frmd4a, Clic4, Erfe, Synpo, Nectin2, 1700025G04Rik,
Pcbd1, Wfdc18, Lpcat2, Timp3, Nrbp2, Dag1, Adgrf5, Acsf2, Plaur, Ifit3, Epas1, Clec4n, Myoz2, H1f2, Nuak2, Ero1a, Cp, Cst12, Rhpn2, Dmpk, Cd81, Cd14, Pip5k1b, Pfkfb3, Pwwp3b,
Ptk2b, Ptgs1, Kat2b, Dhrs7, Mpeg1, Tgm2, Vegfd, Efhd2, Stat1, Itgb8, Agpat4, Nexn, Slc45a4, Siglecg, Dtna, Slco3a1, Lbp, Ptx3, Daxx, Rnd1, Clic5, Lrch1, Spsb1, Jam3, Gda,
Rin2, Hacd4, Ldlr, Dpep1, Ctss, Txnip, Tesc, Vldlr, S100a10, Fads6, Mmp12, Mme, Ppp1r3b, Jam2, Nat8l, Ezr, Unc13d, Chst1, Cdh13, Prss23, Pecam1, Adam8, Nid2, Slc15a3, Bcam

Study: GSE155412
